Set: CPC014 A375 6H-gr-235-10.0
Species: Homo sapiens
Database: Enrichr library LINCS L1000 Chem Pert
Set type: genes differentially expressed after treatment with a drug or compound
Resource: https://clue.io/

Up-regulated or higher (34):
- AAK1 (AP2 associated kinase 1)
- ADGRE5 (adhesion G protein-coupled receptor E5)
- ALMS1 (ALMS1 centrosome and basal body associated protein)
- AMZ2 (archaelysin family metallopeptidase 2)
- ANKRD12 (ankyrin repeat domain 12)
- ANXA11 (annexin A11)
- BATF (basic leucine zipper ATF-like transcription factor)
- C1orf35 (chromosome 1 open reading frame 35)
- CACNA1I (calcium voltage-gated channel subunit alpha1 I)
- CASKIN2 (CASK interacting protein 2)
- CD81 (CD81 molecule)
- CLN3 (CLN3 lysosomal/endosomal transmembrane protein, battenin)
- CNOT6 (CCR4-NOT transcription complex subunit 6)
- CORIN (corin, serine peptidase)
- DICER1 (dicer 1, ribonuclease III)
- DNAH3 (dynein axonemal heavy chain 3)
- DNTTIP2 (deoxynucleotidyltransferase terminal interacting protein 2)
- DSG2 (desmoglein 2)
- DSN1 (DSN1 component of MIS12 kinetochore complex)
- DTL (denticleless E3 ubiquitin protein ligase adapter)
- EDA (ectodysplasin A)
- EP300 (EP300 lysine acetyltransferase)
- IGFBP2 (insulin like growth factor binding protein 2)
- IGHM (immunoglobulin heavy constant mu)
- ITCH (itchy E3 ubiquitin protein ligase)
- ITGA2 (integrin subunit alpha 2)
- ITGB2 (integrin subunit beta 2)
- MBNL1 (muscleblind like splicing regulator 1)
- NOP14-AS1 (NOP14 antisense RNA 1)
- NR0B1 (nuclear receptor subfamily 0 group B member 1)
- NR0B2 (nuclear receptor subfamily 0 group B member 2)
- PTK2B (protein tyrosine kinase 2 beta)
- SYNGR3 (synaptogyrin 3)
- TFDP1 (transcription factor Dp-1)

Down-regulated or lower (40):
AGAP2, ALDH9A1, ALDOA, AMDHD2, ANGEL2, APBB3, API5, ARHGAP28, ARID4B, ASB4, ATP6V0E1, ATXN10, CACNB2, CAPG, CCDC15, CLEC1B, CUL4B, DEFB1, ENDOU, EPS8, GHRHR, H2BC8, ITGB3, KLRC3, LILRA6,
MAGI2, MTCL1, NOS3, NPBWR2, NR2F6, NRF1, PMP22, PMPCA, PNLIPRP2, PTPRO, SCARB1, SOX11, ST3GAL6, ULK2, WNT7A
